Gliquidone
Homo sapiens, Enrichr library LINCS L1000 Chem Pert Consensus Sigs

Set type: genes differentially expressed after treatment with a drug or compound
Resource: https://maayanlab.cloud/sigcom-lincs/#/Download

Up-regulated or higher (249):
RBBP8, COPS3, CLEC11A, SERINC5, MAGED2, MSMB, HOXA11, COL3A1, GNL3, OGDHL, RGS4, PRSS21, CHD4, TARP, AR, WT1, KDM5D, SCGB2A2, PPIF, NUTF2, NEFH, MLPH, NAA15, SLC38A1, RFC5,
FEN1, PRKDC, P2RX5, HEATR1, SCUBE2, NOTCH2NLA, NPIPB3, RAN, PCLAF, NTRK2, ARG1, AOPEP, CHL1, ACAT1, NEFM, PENK, SLC25A12, GOLGA8A, MAP7, ELAC2, FASN, IMPDH2, SH3BGRL, HMGB2, MYBPC1,
CCNF, PDZRN3, CPS1, PCM1, PECR, TARBP1, HNRNPA1, DFFB, NFATC3, FRMD4B, NUP107, SERBP1, PLCL1, DLX2, NUDT3, GOT1, POLE2, HOXC6, TBL1X, COL4A5, ITGB1BP1, GRB14, CDK5RAP1, CPSF7, HOMER2,
JPT2, AQP3, TOP2A, IFI6, OAT, RXYLT1, DMAC2L, SSB, CA12, IGF1, MCM2, BRCA1, LAMP5, ENO3, PPFIBP1, BARD1, PRDX3, SRSF6, NRIP3, PCNA, RPS4Y1, DEFB1, FGL1, IFI27, CAPN2,
CCT2, KRT14, HAL, SLCO1B3, ABCC5, TAF1D, PFAS, THY1, CRISP3, POPDC3, MCM4, TRAF5, KLK11, LY6E, MTHFD1, ZWINT, UBE3A, CASP7, ZNF44, MCM6, NME1, GPNMB, BCAS1, CYP2A6, MCM7,
XAF1, ESR1, WASHC4, CDC25A, SPARC, ATIC, SF1, MCCC2, CENPU, CTPS1, ZW10, POLR3B, SNAP25, DLK1, COLEC11, GRAMD1C, STAR, SLC75A1, ALDH1A2, GREB1, CMAS, COL4A6, TNFAIP6, HNRNPA2B1, PARP2,
PDGFRL, CXCL12, ELOVL6, SCGB2A1, PSD3, NKX3-1, DEGS1, PER2, RBM6, MSLN, HOXB2, VSNL1, RRM1, CTSG, FUS, MUC16, DLG5, UBE2C, GINS2, XPO7, CDC45, G3BP1, LGALS3BP, DHCR24, RRM2,
PHTF2, FKBP10, TYMS, PNMA2, BRD2, IL6R, SYT1, DCLRE1C, MAF, RBM39, ENPP1, HNRNPL, COL16A1, PUF60, MBOAT7, NASP, NAT1, PCLO, NUSAP1, SELENOP, SLC39A4, MRPL15, IFI44, STAT6, HNRNPA3,
HOXC4, CYB5R2, KRAS, GINS1, WDR12, MBP, COG7, VNN1, IFRD2, MX1, GNAI1, ESF1, YBX3, RFC4, NR2F2, HAT1, CA2, LUM, GSAP, IFIT1, DDX39A, EYA2, DNAJC12, TNNT1, BST2,
HSPA9, NVL, HOXA10, DDX60, DTL, PIP, GAS1, SCGB1D2, EIF5A, NOP56, HOXB6, PEG3, TLE4, CYTL1, CBR3, MCM10, C7, ZNF512B, ANKRD11, OAS3, PA2G4, PAK1IP1, ATP5MC3, IFI44L

Down-regulated or lower (242):
DEFA5 ACKR1 MT1HL1 CLIC3 ABHD4 ATP10D LCP1 SAMD4A CAVIN2 SLC33A1 SCGB1A1 PTGS2 MS4A4A PLVAP LASP1 PNRC1 AREG ACKR3 LGALS4 SYNPO MGP COL4A2 COX17 PLSCR4 UXT
ALDH1A1 ODAM GRK5 MGAT4A DEPP1 MECOM LYVE1 TRAPPC3 FEZ1 VSIG4 PFKL KANK1 RRAS TGM2 OPN3 PSIP1 TRAF1 CDKN1A ITGA5 FGFBP1 BSG GM2A REG3A CDH3 VEGFC
TAGLN2 LCK APOLD1 LSM5 LY96 PPARG IFITM1 VWF ITGB4 ANXA3 INSIG2 MPZL2 CHI3L1 PKIG MET AOX1 TNIP1 COQ8A CXCL5 PCGF2 SERPINA3 ASPH FHL1 SLC12A2 CLU
TLE2 TPSAB1 TSC22D3 TJP2 MDFIC MMP7 CD48 CDH1 ADGRL4 CLEC3B ZIC1 SEL1L3 G6PD FKBP11 HSPG2 YPEL5 KRT7 TFPI ACTB SERPINB5 PPIC KRT20 TIE1 S100A2 ALDH1A3
PDK4 MGST3 OLFM4 FAM117A TNFRSF12A E2F2 GATA2 SEC61G SERPINB6 PSAP TPD52L1 TM4SF1 MYO6 RABAC1 PHLDA2 TNFRSF11B JUNB PODXL IFITM2 BMX SYT11 BTG2 PCDH17 ITGA3 DYNLT1
NACC2 CPVL CREBL2 MCOLN1 AQP1 TLR7 REG1B BACE2 CBX7 PLOD2 REG1A PLAU HCLS1 SLC16A2 RHOC RPL36 RHOD ATP5PD EPHA2 TEK IL32 MCTP1 STX12 CRYBG1 LMO3
COTL1 CAV1 SERPINB9 MMRN1 CREM C1QB EFEMP1 GPX3 HTATIP2 SSX1 AGR2 MAP1LC3B PLAC8 ASS1 CDKN2A MMP1 GDE1 KRT18 ID1 CCR7 TNFSF4 NDUFB1 RHOB CSF2RB TFF1
PTX3 PLEKHM1 CAMK2N1 ENTPD1 ETHE1 IGFBP6 IL33R C1QA IFITM3 CD93 EPHB2 TGFB1 SFTPC CD163 S100A10 RGCC TMT1A DNAJB9 DUOX2 MT1E PTGER4 ADH1B DUSP5 ELL2 MMP12
HPGDS CRIP2 MEX3D PLA2G2A PRMT2 PITPNC1 AXL COX7A1 EPAS1 CSRP1 TXNIP DSTN CDH5 PPL PTTG1IP SLAMF1 ID3 CORO1C SFTPD CD55 MSRB1 CD3E S100A8 ATOX1 S1PR1
CD59 CD46 EPS8 TGFBR2 EMCN RARRES1 VAMP5 HLA-DQB1 FRY DKK1 TSPAN4 MT1G TPSB2 CCL18 NEDD9 ADARB1 GSTT1
